Signature: PRAVASTATIN
Species: Homo sapiens
Database: PTMsigDB
Category: sites that change under a drug in P100 assays

Proteins with sites that go up (83):
- ABI2 (abl interactor 2): S183 up
- ACAP2 (ArfGAP with coiled-coil, ankyrin repeat and PH domains 2): S521 up
- ACIN1 (apoptotic chromatin condensation inducer 1): S561 up
- AJUBA (ajuba LIM protein): S263 up
- AKAP12 (A-kinase anchoring protein 12): S612 up
- AKIRIN2 (akirin 2): S21 up
- ALS2 (alsin Rho guanine nucleotide exchange factor ALS2): S1335 up
- ANLN (anillin, actin binding protein): S323 up
- ARHGAP35 (Rho GTPase activating protein 35): S1179 up
- BAG3 (BAG cochaperone 3): S173 up; S279 up
- CAMSAP1 (calmodulin regulated spectrin associated protein 1): S862 up
- CBS (cystathionine beta-synthase): S199 up
- CDK12 (cyclin dependent kinase 12): S323 up; S325 up
- CDK2 (cyclin dependent kinase 2): Y15 up
- CDK3 (cyclin dependent kinase 3): Y15 up
- CGNL1 (cingulin like 1): S283 up
- CHAF1A (chromatin assembly factor 1 subunit A): S772 up
- CIC (capicua transcriptional repressor): S739 up
- CMIP (c-Maf inducing protein): S349 up
- CNOT12 (CCR4-NOT transcription complex subunit 12): S672 up
- CRACDL (CRACD like): T837 up
- CSNK2B (casein kinase 2 beta): S209 up
- EIF4ENIF1 (eukaryotic translation initiation factor 4E nuclear import factor 1): S587 up
- EPS15 (epidermal growth factor receptor pathway substrate 15): T777 up
- EXPH5 (exophilin 5): S1821 up
- FGD1 (FYVE, RhoGEF and PH domain containing 1): S135 up
- GEMIN7 (gem nuclear organelle associated protein 7): T3 up
- GIGYF2 (GRB10 interacting GYF protein 2): S30 up
- H1-10 (H1.10 linker histone): S31 up
- IBTK (inhibitor of Bruton tyrosine kinase): S1045 up
- INF2 (inverted formin 2): S359 up
- ITGB4 (integrin subunit beta 4): T1530 up
- KHDRBS1 (KH RNA binding domain containing, signal transduction associated 1): S20 up
- KIAA0232 (KIAA0232): S1103 up
- KNOP1 (lysine rich nucleolar protein 1): T308 up
- LARP1 (La ribonucleoprotein 1, translational regulator): S554 up; S766 up
- LATS1 (large tumor suppressor kinase 1): S613 up
- LIN54 (lin-54 DREAM MuvB core complex component): S310 up
- LMNA (lamin A/C): S22 up
- LRRC41 (leucine rich repeat containing 41): T327 up
- MAP1S (microtubule associated protein 1S): S582 up
- MAPK3 (mitogen-activated protein kinase 3): Y204 up
- MATR3 (matrin 3): S188 up
- MISP (mitotic spindle positioning): S394 up
- MTFR1 (mitochondrial fission regulator 1): S119 up
- MVB12B (multivesicular body subunit 12B): S309 up
- NCBP1 (nuclear cap binding protein subunit 1): S22 up
- NFIX (nuclear factor I X): S265 up
- NPHP4 (nephrocystin 4): S142 up
- NUP107 (nucleoporin 107): S86 up
- PCM1 (pericentriolar material 1): S93 up
- PKP3 (plakophilin 3): S95 up
- PML (PML nuclear body scaffold): S527 up
- PPHLN1 (periphilin 1): S92 up
- PPIG (peptidylprolyl isomerase G): S356 up
- PPP1R14A (protein phosphatase 1 regulatory inhibitor subunit 14A): S128 up
- RALBP1 (ralA binding protein 1): S645 up
- RPL30 (ribosomal protein L30): S10 up
- RPS3 (ribosomal protein S3): T220 up
- RPS6KB2 (ribosomal protein S6 kinase B2): S423 up
- SH3RF1 (SH3 domain containing ring finger 1): S304 up
- SIPA1 (signal-induced proliferation-associated 1): S67 up
- SLBP (stem-loop histone mRNA binding protein): T171 up
- SLC4A1AP (solute carrier family 4 member 1 adaptor protein): S466 up
- SLTM (SAFB like transcription modulator): S1002 up
- SMARCA5 (SNF2 related chromatin remodeling ATPase 5): S116 up
- SMTN (smoothelin): S514 up
- SPHK2 (sphingosine kinase 2): S387 up
- SPTBN1 (spectrin beta, non-erythrocytic 1): S2165 up
- SUFU (SUFU negative regulator of hedgehog signaling): S481 up
- SUGP1 (SURP and G-patch domain containing 1): S485 up
- TERF1 (telomeric repeat binding factor 1): T371 up
- TP53 (tumor protein p53): S392 up
- TPD52L2 (TPD52 like 2): S166 up
- TSC22D4 (TSC22 domain family member 4): S165 up
- UNC45A (unc-45 myosin chaperone A): T15 up
- WBP11 (WW domain binding protein 11): S600 up
- YTHDC1 (YTH N6-methyladenosine RNA binding protein C1): S424 up
- ZC3H13 (zinc finger CCCH-type containing 13): S370 up; S372 up
- ZC3H18 (zinc finger CCCH-type containing 18): S868 up
- ZNF638 (zinc finger protein 638): T1851 up
- ZNF687 (zinc finger protein 687): S253 up
- ZNF740 (zinc finger protein 740): S44 up

Proteins with sites that go down (89):
- HNRNPA2B1 (heterogeneous nuclear ribonucleoprotein A2/B1): S201 down; S259 down
- DCAF1 (DDB1 and CUL4 associated factor 1): S1000 down
- PIGK (phosphatidylinositol glycan anchor biosynthesis class K): S142 down
- BCKDK (branched chain keto acid dehydrogenase kinase): S31 down
- TAOK2 (TAO kinase 2): S1002 down
- H1-2 (H1.2 linker histone, cluster member): S36 down
- TMPO (thymopoietin): S351 down; S306 down
- CDK13 (cyclin dependent kinase 13): S525 down
- IRS1 (insulin receptor substrate 1): S1101 down
- LMNB1 (lamin B1): S393 down
- MARCKS (myristoylated alanine rich protein kinase C substrate): S167 down
- AHNAK (AHNAK nucleoprotein): S559 down
- PHLDB1 (pleckstrin homology like domain family B member 1): S461 down
- ABCF1 (ATP binding cassette subfamily F member 1): S166 down
- COIL (coilin): T303 down
- ID2 (inhibitor of DNA binding 2): S5 down
- MYBBP1A (MYB binding protein 1a): S1290 down
- PPFIA1 (PPFI scaffold protein A1): S763 down
- DPYSL2 (dihydropyrimidinase like 2): S542 down
- H1-3 (H1.3 linker histone, cluster member): T18 down
- SF3B1 (splicing factor 3b subunit 1): T211 down
- ARAP3 (ArfGAP with RhoGAP domain, ankyrin repeat and PH domain 3): S1444 down
- GTF3C1 (general transcription factor IIIC subunit 1): S603 down
- NUMA1 (nuclear mitotic apparatus protein 1): T2055 down; S1862 down
- TPX2 (TPX2 microtubule nucleation factor): T369 down
- NONO (non-POU domain containing octamer binding): T15 down
- ZNF609 (zinc finger protein 609): S758 down
- FLNB (filamin B): S983 down
- AHSG (alpha 2-HS glycoprotein): S138 down
- PRRC2C (proline rich coiled-coil 2C): T2673 down
- H1-4 (H1.4 linker histone, cluster member): T18 down
- TRAM1 (translocation associated membrane protein 1): S365 down
- PCDH1 (protocadherin 1): S984 down
- PWP1 (PWP1 homolog, endonuclein): S50 down
- MTCL1 (microtubule crosslinking factor 1): S1541 down
- LASP1 (LIM and SH3 protein 1): T104 down
- CASC3 (CASC3 exon junction complex subunit): S148 down
- PUM1 (pumilio RNA binding family member 1): S209 down
- NPM1 (nucleophosmin 1): S254 down; T199 down
- RTKN (rhotekin): S448 down
- PAICS (phosphoribosylaminoimidazole carboxylase and phosphoribosylaminoimidazolesuccinocarboxamide synthase): S27 down
- RBMX (RNA binding motif protein X-linked): S208 down
- AHNAK2 (AHNAK nucleoprotein 2): S1172 down; S1997 down; S365 down; S4472 down; S842 down
- GIT1 (GIT ArfGAP 1): S596 down
- RRP15 (ribosomal RNA processing 15 homolog): T19 down
- HNRNPM (heterogeneous nuclear ribonucleoprotein M): S575 down; S618 down
- PA2G4 (proliferation-associated 2G4): S2 down
- MKI67 (marker of proliferation Ki-67): S1679 down; S2344 down
- RBBP6 (RB binding protein 6, ubiquitin ligase): T1468 down
- NUCLEOLIN (nucleolin multifunctional protein): T76 down
- EGFR (epidermal growth factor receptor): S1166 down
- WFS1 (wolframin ER transmembrane glycoprotein): S32 down
- KSR1 (kinase suppressor of ras 1): S331 down
- TCOF1 (treacle ribosome biogenesis factor 1): S156 down
- TOP2B (DNA topoisomerase II beta): S1550 down
- PLEKHG3 (pleckstrin homology and RhoGEF domain containing G3): S433 down
- PCNP (PEST proteolytic signal containing nuclear protein): T139 down
- ITSN1 (intersectin 1): S203 down
- PRMT2IP (PRMT2 interacting protein): S586 down
- SUPT5H (SPT5 homolog, DSIF elongation factor subunit): S666 down
- YIF1B (Yip1 interacting factor homolog B, membrane trafficking protein): T13 down
- PTGES3 (prostaglandin E synthase 3): S113 down
- Q14602: S5 down
- DNMT1 (DNA methyltransferase 1): S143 down
- AFF4 (ALF transcription elongation factor 4): S814 down
- HNRNPA3 (heterogeneous nuclear ribonucleoprotein A3): S14 down
- SMARCAL1 (SNF2 related chromatin remodeling annealing helicase 1): S112 down
- NAA80 (N-alpha-acetyltransferase 80, NatH catalytic subunit): S217 down
- ADD3 (adducin 3): T691 down
- MECP2 (methyl-CpG binding protein 2): S216 down
- ARHGEF40 (Rho guanine nucleotide exchange factor 40): T371 down
- SH3GL1 (SH3 domain containing GRB2 like 1, endophilin A2): S288 down
- PDHA1 (pyruvate dehydrogenase E1 subunit alpha 1): S293 down
- NUP160 (nucleoporin 160): S1157 down
- DDX21 (DExD-box helicase 21): S71 down
- ARHGEF16 (Rho guanine nucleotide exchange factor 16): S6 down
- AKAP10 (A-kinase anchoring protein 10): S96 down
- DBNL (drebrin like): T291 down
- TJP1 (tight junction protein 1): S1579 down
- ARFGAP2 (ARF GTPase activating protein 2): S432 down
- YWHAE (tyrosine 3-monooxygenase/tryptophan 5-monooxygenase activation protein epsilon): S210 down
- ADD1 (adducin 1): T724 down
- NIPBL (NIPBL cohesin loading factor): S892 down
- HACD3 (3-hydroxyacyl-CoA dehydratase 3): S114 down
- PDCD11 (programmed cell death 11): S926 down
- MICAL3 (microtubule associated monooxygenase, calponin and LIM domain containing 3): S1649 down
- PI4KB (phosphatidylinositol 4-kinase beta): S294 down
- CDC42EP3 (CDC42 effector protein 3): S108 down
- LDB1 (LIM domain binding 1): S302 down

Proteins with sites that go both ways (4):
- MTDH (metadherin): S298 up; S568 down
- PLEC (plectin): T4030 down; S4382 up
- RSL1D1 (ribosomal L1 domain containing 1): S361 up; T465 down
- SRRM1 (serine and arginine repetitive matrix 1): S626 down; S874 up
